Organism: Homo sapiens
Source: CM4AI KOLF21J CRISPRi Gene Perturbation Atlas, Harmonizome

Up-regulated genes (209):
A3GALT2, ADCY2, ADGRA1, AGTR1, ALKBH3, ALOX15, ANKRD2, ANKRD33, APOBEC3A, APOBEC4, APOC2, AREG, ARHGAP20, ARHGEF9, ATRN, AXDND1, BACC1, BRPF3, BTNL9, C10orf67, C11orf86, C11orf97, C1QTNF9, C2CD4B, C9,
CAMK1G, CBY2, CCDC121, CCDC157, CCR8, CD63, CD79A, CEACAM8, CELF5, CFAP206, CHRDL2, CIDEC, CLCNKB, CLDN1, CLDN2, CLDN5, CLEC6A, COL11A2, COL5A3, CRIP1, CRIPT, CTSF, CYP2A6, DAXX, DDX27,
DIPK1C, DIRAS3, EDNRA, EFCC1, EIF2AK4, EMSY, ENPP7, EOMES, EXOSC3, EXTL1, F2, FAM178B, FAM240C, FIMP1, FKBP1C, FLI1, FOXI2, FOXS1, FPR1, FPR2, FRAT1, FUCA1, FXYD3, GARIN6, GATA2,
GBX2, GCKR, GCOM1, GDF6, GDNF, GET3, GFI1, GK3, GLP2R, GLT6D1, GNA15, GOLGA6A, GPR50, GPR6, H1-6, HAUS2, HGD, HGH1, HHATL, HLX, HMGCS2, HMX3, HUS1B, HYKK, IFNK,
IFTAP, IL1B, ITGAD, KBTBD4, KCNK3, KLHL1, KLHL33, KRT15, KRT17, LAIR2, LCT, LIPJ, LMO3, LRBA, LRRC57, LY6L, MAMDC4, MMP2, MRPL13, MUC16, MUC20, MYADML2, MYMK, MYO1G, MYOZ1,
NCOA6, NECTIN4, NHLRC1, NOTCH4, NTRK2, OR13A1, OR51M1, OR9Q1, OTOP2, P2RY13, PABPC4, PCDHGA3, PDF, PEX11B, PHF1, PHGR1, PIGG, PIGK, PIK3R6, PKHD1, PLEK, PLGLB2, PRG2, PRSS22, PRSS56,
RAD50, RAET1E, REELD1, RGS11, RGSL1, RHOJ, RLBP1, RNF113B, RPE65, SCML4, SENP1, SIAH3, SIDT1, SLC10A6, SLC13A2, SLC22A11, SLC26A4, SLC28A2, SLC6A19, SMIM43, SP7, SPACA7, SPATA4, SPINK14, SRR,
SSTR3, STARD13, SULT2A1, TACR2, TAS1R1, TCF21, TEX46, TMEM121, TMEM275, TNFRSF19, TNFRSF8, TNFRSF9, TNFSF10, TNFSF18, TRPA1, TRPC7, TSPO2, TTBK1, TUBB1, TWIST1, UBA2, UBQLN4, USPL1, VTCN1, WAC,
WDTC1, ZIC4, ZIM2, ZNF184, ZNF556, ZNF629, ZNF648, ZNF705A, ZNG1E

Silenced gene: SLC41A1
